Organism: Homo sapiens
Source: Harmonizome dataset Tahoe Therapeutics Tahoe 100M Perturbation Atlas
Set type: drug perturbation
Association: gene-drug perturbation associations by differential expression of gene following drug perturbation
Measurement: gene expression by RNA-seq

Increased expression (100):
- HSP90AA1 (heat shock protein 90 alpha family class A member 1)
- ATP1B1 (ATPase Na+/K+ transporting subunit beta 1)
- FAT1 (FAT atypical cadherin 1)
- LDHA (lactate dehydrogenase A)
- HSP90AB1 (heat shock protein 90 alpha family class B member 1)
- SLC12A2 (solute carrier family 12 member 2)
- KRT18 (keratin 18)
- RPS12 (ribosomal protein S12)
- ASPH (aspartate beta-hydroxylase)
- ENO1 (enolase 1)
- ALCAM (activated leukocyte cell adhesion molecule)
- EGFR (epidermal growth factor receptor)
- DSPP (dentin sialophosphoprotein)
- HNRNPA1 (heterogeneous nuclear ribonucleoprotein A1)
- EXT1 (exostosin glycosyltransferase 1)
- HSPA8 (heat shock protein family A (Hsp70) member 8)
- LPP (LIM domain containing preferred translocation partner in lipoma)
- PDE4D (phosphodiesterase 4D)
- MYO1E (myosin IE)
- SPTAN1 (spectrin alpha, non-erythrocytic 1)
- TPM4 (tropomyosin 4)
- SLC35F3 (solute carrier family 35 member F3)
- SET (SET nuclear proto-oncogene)
- SRRM2 (serine/arginine repetitive matrix 2)
- PPP3CA (protein phosphatase 3 catalytic subunit alpha)
- PITPNC1 (phosphatidylinositol transfer protein cytoplasmic 1)
- TPM3 (tropomyosin 3)
- RPS8 (ribosomal protein S8)
- CEMIP (cell migration inducing hyaluronidase 1)
- NALF1 (NALCN channel auxiliary factor 1)
- PSD3 (pleckstrin and Sec7 domain containing 3)
- RAD51B (RAD51 paralog B)
- GMDS (GDP-mannose 4,6-dehydratase)
- MLEC (malectin)
- GRIN2B (glutamate ionotropic receptor NMDA type subunit 2B)
- CEACAM5 (CEA cell adhesion molecule 5)
- SLC2A1 (solute carrier family 2 member 1)
- SMYD3 (SET and MYND domain containing 3)
- HNRNPA2B1 (heterogeneous nuclear ribonucleoprotein A2/B1)
- CCSER1 (coiled-coil serine rich protein 1)
- CALM1 (calmodulin 1)
- SPTBN1 (spectrin beta, non-erythrocytic 1)
- RPL37A (ribosomal protein L37a)
- KTN1 (kinectin 1)
- CD55 (CD55 molecule (Cromer blood group))
- FHIT (fragile histidine triad diadenosine triphosphatase)
- MT2A (metallothionein 2A)
- PARD3B (par-3 family cell polarity regulator beta)
- EEF1A1 (eukaryotic translation elongation factor 1 alpha 1)
- ITGA6 (integrin subunit alpha 6)
- MUC13 (mucin 13, cell surface associated)
- NFAT5 (nuclear factor of activated T cells 5)
- PRKDC (protein kinase, DNA-activated, catalytic subunit)
- LAMA4 (laminin subunit alpha 4)
- PTPRK (protein tyrosine phosphatase receptor type K)
- INTS6 (integrator complex subunit 6)
- RPS17 (ribosomal protein S17)
- SERPINB1 (serpin family B member 1)
- CLCN3 (Cl-/H+ antiporter 3)
- PHLDA1 (pleckstrin homology like domain family A member 1)
- SYNE2 (spectrin repeat containing nuclear envelope protein 2)
- HIVEP2 (HIVEP zinc finger 2)
- SOX9 (SRY-box transcription factor 9)
- SAMD5 (sterile alpha motif domain containing 5)
- HSPD1 (heat shock protein family D (Hsp60) member 1)
- KRT8 (keratin 8)
- RPL9 (ribosomal protein L9)
- SFTPA2 (surfactant protein A2)
- TUBB4B (tubulin beta 4B class IVb)
- CYP3A5 (cytochrome P450 family 3 subfamily A member 5)
- MARCHF3 (membrane associated ring-CH-type finger 3)
- RPL3 (ribosomal protein L3)
- NAB1 (NGFI-A binding protein 1)
- EIF4G1 (eukaryotic translation initiation factor 4 gamma 1)
- MYH9 (myosin heavy chain 9)
- HNRNPU (heterogeneous nuclear ribonucleoprotein U)
- RNF217 (ring finger protein 217)
- ZBTB20 (zinc finger and BTB domain containing 20)
- AKAP13 (A-kinase anchoring protein 13)
- NPSR1 (neuropeptide S receptor 1)
- PDIA6 (protein disulfide isomerase family A member 6)
- DNAJC5 (DnaJ heat shock protein family (Hsp40) member C5)
- ZSWIM6 (zinc finger SWIM-type containing 6)
- IMMP2L (inner mitochondrial membrane peptidase subunit 2)
- GREB1L (GREB1 like retinoic acid receptor coactivator)
- PDLIM5 (PDZ and LIM domain 5)
- ZFP36L2 (ZFP36 like 2 zinc finger CCCH-type)
- DCBLD2 (discoidin, CUB and LCCL domain containing 2)
- LRBA (LPS responsive beige-like anchor protein)
- ITPRID2 (ITPR interacting domain containing 2)
- MBNL1 (muscleblind like splicing regulator 1)
- MCL1 (MCL1 apoptosis regulator, BCL2 family member)
- LMO7 (LIM domain 7)
- CALR (calreticulin)
- PPP1R15A (protein phosphatase 1 regulatory subunit 15A)
- SVIL (supervillin)
- DDX60 (DExD/H-box helicase 60)
- SLTM (SAFB like transcription modulator)
- SLK (STE20 like kinase)
- WNK1 (WNK lysine deficient protein kinase 1)

Decreased expression (100):
HSPA5, GAPDH, PTMA, MDM2, TNFRSF10B, SLC7A11, GOLGA4, RNF145, GDF15, WDR45B, ZFAND3, RBM39, GFPT1, RAB3GAP1, FAM13A, RBPJ, RAB1A, PNISR, MED13L, KDM3A, IARS1, TXNIP, ANKRD11, TAF1D, GARS1,
GPHN, PIGR, USP3, DSCAM, NCOR1, RPS6, SCD, WAC, PAN3, DDIT4, COG5, TNKS, SETD5, RRBP1, S100P, ANXA2, PPP2R2A, RNF43, TFG, FTH1, PRRC1, AP3B1, EREG, RLF, OGA,
TMSB10, ARID4B, SLC25A36, AP2B1, AHNAK, DERA, GPCPD1, H1-0, FBXW7, NOP58, COPB2, ATF4, STRN3, ASNS, TRA2A, UBA6, TPT1, FNBP1L, GSK3B, HELZ, SRP54, MARK3, RPS24, PUM2, UBE2D3,
ZFC3H1, TM9SF3, RAB5A, ESRP1, CCNI, COPA, MON2, INSIG1, KMT2E, COPB1, LMAN1, NF1, MARCHF6, SREBF2, PAFAH1B1, CNOT2, EIF1, AGR2, CDPF1, HSD17B12, HERPUD1, HDLBP, MAP3K2, NEMF, PRAG1

Gene set: Erdafitinib _LS 180
Erdafitinib perturbation in LS 180 cell line (Tahoe Therapeutics)
